Organism: Homo sapiens
Source: Enrichr library LINCS L1000 Chem Pert
Set type: genes differentially expressed after treatment with a drug or compound
Resource: https://clue.io/

Up-regulated or higher (70):
- ADH5 (alcohol dehydrogenase 5 (class III), chi polypeptide)
- AKAP13 (A-kinase anchoring protein 13)
- AKAP8L (A-kinase anchoring protein 8 like)
- ALDH18A1 (aldehyde dehydrogenase 18 family member A1)
- ALDOB (aldolase, fructose-bisphosphate B)
- APOE (apolipoprotein E)
- ASRGL1 (asparaginase and isoaspartyl peptidase 1)
- AURKA (aurora kinase A)
- BAG4 (BAG cochaperone 4)
- BSPRY (B-box and SPRY domain containing)
- BTF3P11 (basic transcription factor 3 pseudogene 11)
- C11orf71 (chromosome 11 open reading frame 71)
- C6orf62 (chromosome 6 open reading frame 62)
- CACNA1I (calcium voltage-gated channel subunit alpha1 I)
- CANX (calnexin)
- CAPRIN1 (cell cycle associated protein 1)
- CBLL1 (Cbl proto-oncogene like 1)
- CCDC59 (coiled-coil domain containing 59)
- CCKBR (cholecystokinin B receptor)
- CCL25 (C-C motif chemokine ligand 25)
- CD33 (CD33 molecule)
- CD44 (CD44 molecule (IN blood group))
- CDH3 (cadherin 3)
- CDHR1 (cadherin related family member 1)
- CEP97 (centrosomal protein 97)
- CGREF1 (cell growth regulator with EF-hand domain 1)
- CLCA2 (chloride channel accessory 2)
- CLN3 (CLN3 lysosomal/endosomal transmembrane protein, battenin)
- CORO1A (coronin 1A)
- DENND1C (DENN domain containing 1C)
- DICER1 (dicer 1, ribonuclease III)
- DTL (denticleless E3 ubiquitin protein ligase adapter)
- ENTREP3 (endosomal transmembrane epsin interactor 3)
- EPOR (erythropoietin receptor)
- ERG (ETS transcription factor ERG)
- ERLIN1 (ER lipid raft associated 1)
- GABRG2 (gamma-aminobutyric acid type A receptor subunit gamma2)
- GCAT (glycine C-acetyltransferase)
- GRIK1 (glutamate ionotropic receptor kainate type subunit 1)
- GSTZ1 (glutathione S-transferase zeta 1)
- GYS1 (glycogen synthase 1)
- HSP90B1 (heat shock protein 90 beta family member 1)
- HSPH1 (heat shock protein family H (Hsp110) member 1)
- IGHM (immunoglobulin heavy constant mu)
- JUN (Jun proto-oncogene, AP-1 transcription factor subunit)
- MAGEB2 (MAGE family member B2)
- MAPKBP1 (mitogen-activated protein kinase binding protein 1)
- MELK (maternal embryonic leucine zipper kinase)
- NPEPL1 (aminopeptidase like 1)
- NPHP4 (nephrocystin 4)
- NREP (neuronal regeneration related protein)
- ODR4 (odr-4 GPCR localization factor homolog)
- P4HA2 (prolyl 4-hydroxylase subunit alpha 2)
- PHGDH (phosphoglycerate dehydrogenase)
- PKIG (cAMP-dependent protein kinase inhibitor gamma)
- PKLR (pyruvate kinase L/R)
- POLG2 (DNA polymerase gamma 2, accessory subunit)
- PRCP (prolylcarboxypeptidase)
- PTK2B (protein tyrosine kinase 2 beta)
- PTMA (prothymosin alpha)
- PTPRC (protein tyrosine phosphatase receptor type C)
- REEP4 (receptor accessory protein 4)
- RITA1 (RBPJ interacting and tubulin associated 1)
- SLC37A4 (solute carrier family 37 member 4)
- SMC1A (structural maintenance of chromosomes 1A)
- SYNGR3 (synaptogyrin 3)
- TMEM258 (transmembrane protein 258)
- TRIM13 (tripartite motif containing 13)
- VCAM1 (vascular cell adhesion molecule 1)
- ZNF586 (zinc finger protein 586)

Down-regulated or lower (46):
- ALDH2 (aldehyde dehydrogenase 2 family member)
- ARHGAP33 (Rho GTPase activating protein 33)
- ATXN7L1 (ataxin 7 like 1)
- BLNK (B cell linker)
- BMAL1 (basic helix-loop-helix ARNT like 1)
- BMP7 (bone morphogenetic protein 7)
- BNIP3 (BCL2 interacting protein 3)
- BRD4 (bromodomain containing 4)
- CCHCR1 (coiled-coil alpha-helical rod protein 1)
- CD59 (CD59 molecule (CD59 blood group))
- CENPS (centromere protein S)
- CFLAR (CASP8 and FADD like apoptosis regulator)
- CLCNKB (chloride voltage-gated channel Kb)
- CNIH1 (cornichon family member 1)
- COL4A3 (collagen type IV alpha 3 chain)
- CSPP1 (centrosome and spindle pole associated protein 1)
- CYP3A43 (cytochrome P450 family 3 subfamily A member 43)
- DDX60 (DExD/H-box helicase 60)
- DENND3 (DENN domain containing 3)
- DKK3 (dickkopf Wnt signaling pathway inhibitor 3)
- DNAH9 (dynein axonemal heavy chain 9)
- FKBP14 (FKBP prolyl isomerase 14)
- FPGS (folylpolyglutamate synthase)
- GRN (granulin precursor)
- HESX1 (HESX homeobox 1)
- HFE (homeostatic iron regulator)
- HTR5A (5-hydroxytryptamine receptor 5A)
- ITFG2 (integrin alpha FG-GAP repeat containing 2)
- MAP3K12 (mitogen-activated protein kinase kinase kinase 12)
- NET1 (neuroepithelial cell transforming 1)
- NOL3 (nucleolar protein 3)
- PEA15 (proliferation and apoptosis adaptor protein 15)
- PNKP (polynucleotide kinase 3'-phosphatase)
- PODNL1 (podocan like 1)
- PPP1R12B (protein phosphatase 1 regulatory subunit 12B)
- PTPN21 (protein tyrosine phosphatase non-receptor type 21)
- RADX (RPA1 related single stranded DNA binding protein, X-linked)
- RASGRF1 (Ras protein specific guanine nucleotide releasing factor 1)
- RHOV (ras homolog family member V)
- SESN1 (sestrin 1)
- SLC29A1 (solute carrier family 29 member 1 (Augustine blood group))
- SLC38A6 (solute carrier family 38 member 6)
- TARBP1 (tRNA guanosine 2 -O-methyltransferase TARBP1)
- ZNF821 (zinc finger protein 821)
- ZNF83 (zinc finger protein 83)
- ZNF862 (zinc finger protein 862)

Set: CPC006 WSUDLCL2 6H-nsc 95397-10.0
